# HSD11B2

Organism: Homo sapiens
Source: CM4AI KOLF21J CRISPRi Gene Perturbation Atlas, Harmonizome

Up-regulated genes (260):
ABCC9, ABLIM3, ACE2, ACOT12, ACVRL1, ADAMTSL5, ADAP2, ADCK5, ADGRG4, ADO, AGAP2, AJM1, AKR1A1, ALOXE3, AMY2B, APEX2, APOA1, APOBEC4, ARHGAP15, ARL14EPL, ARSI, ASIC4, B3GNT4, BFSP2, BMP8A,
BTC, BTK, BTLA, C1R, C22orf31, C2orf78, C8G, CABP5, CAGE1, CALHM5, CATSPERH, CBY2, CD2AP, CELA2A, CELA3A, CEP76, CES4A, CFAP47, CFHR5, CHRNB3, CIMIP1, CIMIP5, CLDN15, CLDN34, CNFN,
COL4A2, CPO, CRH, CRTAM, CSF3R, CST7, CSTA, CT55, CTSS, CXorf65, CYP26B1, DBX2, DDR2, DEPP1, DGAT2L6, DGCR6, DISP3, DMC1, DMP1, DNAH8, DOP1B, DRD2, EGR2, ELOVL3, EPHB3,
ERVFRD-1, EXOC3L1, F2RL3, FAM117B, FAM131C, FAM180A, FAR2, FAT3, FBXO47, FCER1G, FGF21, FSCN3, GAB3, GDPD4, GGT1, GLYAT, GMFG, GOLGA6L9, GOLGA8K, GP2, GPAT3, GPRC5A, GRIN3B, GRP, GRSF1,
H4C6, HCRTR2, HERC5, HIF1A, HLF, HMGCLL1, HMX2, HS3ST3B1, HSD17B8, HTR3C, IL13, IL18, IL23R, IMPG2, IQCN, ITGB3, JCAD, KASH5, KCNJ13, KCNK15, KCNQ4, KIF19, KLF5, KLHL31, KLHL6,
KLK12, KRT34, KSR2, LAMTOR5, LCN12, LHX8, LITAFD, LOC124903317, LONP2, LOXL4, LRRC10B, LY6K, MAGED4, MARF1, MCM4, MCMDC2, MGAT4D, MIEF2, MMAA, MMP19, MRI1, MROH5, MRPS25, MT1M, MUC16,
MYL5, MYL7, MYLK4, MYO1G, NDRG4, NLRP6, NPFF, NPLOC4, NR2E3, NTSR2, NUDT18, NUPR1, NWD2, NXPH3, OGA, OPRK1, OR52E5, PAM16, PATL2, PAWR, PCDHA2, PCDHGA3, PCDHGB5, PDE6A, PEX6,
PHGR1, PHYHD1, PIGZ, PKP1, PNLIPRP1, POLR3D, POMC, POPDC2, POTEF, PPL, PRR18, PSMD9, PTH1R, PYY, RALGAPA2, RAP2B, RASL10A, RGS6, RNF121, RTP3, SAG, SCGN, SCRT1, SDSL, SELE,
SENP2, SERF1A, SERPINA10, SERPINB3, SGPP1, SHC2, SKIDA1, SLA2, SLC22A11, SLC22A16, SLC22A25, SLC22A31, SLC25A36, SLC26A2, SLC27A3, SLC2A7, SLC30A2, SLC38A10, SLC38A8, SLC7A4, SLX1A, SMIM31, SMIM41, SMTNL1, SNCA,
SPEN, SPRR1B, SPTBN5, SYSRN, TBXA2R, TCAF2, TEX101, TEX38, TM4SF20, TMEM132D, TMEM88, TMEM95, TMIGD1, TNFRSF9, TRIM55, TZMP1, UBE2L5, UBE3C, UHRF2, UNC45B, UNC93A, UPK3BL2, USH1G, UTS2B, VMO1,
VPREB3, VWA7, WDR3, WNT7B, ZBTB34, ZCCHC18, ZNF136, ZNF142, ZNF521, ZSWIM3
